# CPC006 THP1 6H-pp-30-11.1

Organism: Homo sapiens
Source: Enrichr library LINCS L1000 Chem Pert
Set type: genes differentially expressed after treatment with a drug or compound
Resource: https://clue.io/

Up-regulated or higher (96):
- ABCF2 (ATP binding cassette subfamily F member 2)
- ACTB (actin beta)
- ALPG (alkaline phosphatase, germ cell)
- ANKRA2 (ankyrin repeat family A member 2)
- ANXA2P2 (annexin A2 pseudogene 2)
- APAF1 (apoptotic peptidase activating factor 1)
- ARFGAP1 (ARF GTPase activating protein 1)
- ATN1 (atrophin 1)
- ATP6V0A1 (ATPase H+ transporting V0 subunit a1)
- ATP6V0A2 (ATPase H+ transporting V0 subunit a2)
- ATXN2L (ataxin 2 like)
- CA4 (carbonic anhydrase 4)
- CAPN10 (calpain 10)
- CCDC144A (coiled-coil domain containing 144A)
- CDC14B (cell division cycle 14B)
- CEP68 (centrosomal protein 68)
- CLU (clusterin)
- COIL (coilin)
- COLQ (collagen like tail subunit of asymmetric acetylcholinesterase)
- COX7A2 (cytochrome c oxidase subunit 7A2)
- COX7B (cytochrome c oxidase subunit 7B)
- CTNNAL1 (catenin alpha like 1)
- DCAF11 (DDB1 and CUL4 associated factor 11)
- DCSTAMP (dendrocyte expressed seven transmembrane protein)
- DEFB1 (defensin beta 1)
- DHRS7 (dehydrogenase/reductase 7)
- DTX2 (deltex E3 ubiquitin ligase 2)
- ENPP1 (ectonucleotide pyrophosphatase/phosphodiesterase 1)
- ENSA (endosulfine alpha)
- EPHA3 (EPH receptor A3)
- ETAA1 (ETAA1 activator of ATR kinase)
- FAH (fumarylacetoacetate hydrolase)
- FAM182B (family with sequence similarity 182 member B)
- FASTKD5 (FASTK mitochondrial RNA regulator 5)
- FZD9 (frizzled class receptor 9)
- G6PC2 (glucose-6-phosphatase catalytic subunit 2)
- GJD2 (gap junction protein delta 2)
- GPER1 (G protein-coupled estrogen receptor 1)
- GTPBP8 (GTP binding protein 8)
- H2BC8 (H2B clustered histone 8)
- HDAC6 (histone deacetylase 6)
- HK1 (hexokinase 1)
- HLA-DRA (major histocompatibility complex, class II, DR alpha)
- HMOX1 (heme oxygenase 1)
- HUNK (hormonally up-regulated Neu-associated kinase)
- HUS1 (HUS1 checkpoint clamp component)
- IFT74 (intraflagellar transport 74)
- IGHM (immunoglobulin heavy constant mu)
- IMPG1 (interphotoreceptor matrix proteoglycan 1)
- INO80B (INO80 complex subunit B)
- ITGB1BP1 (integrin subunit beta 1 binding protein 1)
- ITM2B (integral membrane protein 2B)
- KAT8 (lysine acetyltransferase 8)
- KCNA10 (potassium voltage-gated channel subfamily A member 10)
- KCNA2 (potassium voltage-gated channel subfamily A member 2)
- KCNJ12 (potassium inwardly rectifying channel subfamily J member 12)
- KCNK5 (potassium two pore domain channel subfamily K member 5)
- KCNMA1 (potassium calcium-activated channel subfamily M alpha 1)
- LCN2 (lipocalin 2)
- MIA2 (MIA SH3 domain ER export factor 2)
- MLEC (malectin)
- MYO10 (myosin X)
- NPHS1 (NPHS1 adhesion molecule, nephrin)
- NPHS2 (NPHS2 stomatin family member, podocin)
- NPRL3 (NPR3 like, GATOR1 complex subunit)
- NPTN (neuroplastin)
- NTRK2 (neurotrophic receptor tyrosine kinase 2)
- OSBPL7 (oxysterol binding protein like 7)
- OXA1L (OXA1L mitochondrial inner membrane insertase)
- PDGFRL (platelet derived growth factor receptor like)
- PDLIM2 (PDZ and LIM domain 2)
- PGAM1 (phosphoglycerate mutase 1)
- PHKA1 (phosphorylase kinase regulatory subunit alpha 1)
- PLCB3 (phospholipase C beta 3)
- PLEKHH3 (pleckstrin homology, MyTH4 and FERM domain containing H3)
- PLS1 (plastin 1)
- PPFIBP2 (PPFIB scaffold protein 2)
- PPIA (peptidylprolyl isomerase A)
- PPID (peptidylprolyl isomerase D)
- PRR14 (proline rich 14)
- PSMD10 (proteasome 26S subunit, non-ATPase 10)
- PTPN13 (protein tyrosine phosphatase non-receptor type 13)
- RBM6 (RNA binding motif protein 6)
- RPAIN (RPA interacting protein)
- SLC25A13 (solute carrier family 25 member 13)
- SOS2 (SOS Ras/Rho guanine nucleotide exchange factor 2)
- SUB1 (SUB1 regulator of transcription)
- SULT1E1 (sulfotransferase family 1E member 1)
- TBC1D1 (TBC1 domain family member 1)
- TCTN3 (tectonic family member 3)
- TMEM230 (transmembrane protein 230)
- ULK2 (unc-51 like autophagy activating kinase 2)
- USP15 (ubiquitin specific peptidase 15)
- WSB1 (WD repeat and SOCS box containing 1)
- YME1L1 (YME1 like 1 ATPase)
- ZWILCH (zwilch kinetochore protein)

Down-regulated or lower (57):
ARHGAP15 CD7 CHRD CAST DDX3Y HCG4 APBA2 GYPA BAHD1 FAT1 SQOR HLA-B TIMM9 FOXO1 DDX6 IKBKE CPE ASGR1 FBXO9 URI1 FBLN5 STX1A ANKEF1 LPGAT1 CIB2
CASP1 CDH2 COG7 RPL18 HEY1 CAT GRM2 DEPDC5 AGFG2 CPEB1 TSPAN4 IER3 L1CAM OCM2 SIKE1 DPP6 CREBZF DUSP4 NUDT21 L1TD1 ADH5 CDK1 C6orf62 CDC45 ARFRP1
CEP135 CHI3L1 CLUL1 MRPL19 JPT2 FUBP3 TNIP1
